Gene set: Valproic Acid-3168 uM in DMSO-Rat-Primary rat hepatocytes-1d
Species: Rattus norvegicus
Database: Enrichr library DrugMatrix
Set type: genes differentially expressed in rat or human cells and tissues after a compound
Resource: https://ntp.niehs.nih.gov/drugmatrix/

Up-regulated or higher (293):
Hadhb, Psma4, Atp6v0b, HSD3B, Furin, Acaa1b, Lhpp, Acox1, Prph, Trappc5, Hp, Nf1, Acy1, Psmc2, Stip1, Phb2, Ninj1, Cd302, Dnpep, Cops6, Comt, RGD1565157, C4bpb, Vkorc1, Atp5mc3,
Pon1, Ugdh, Ptpn21, Acadvl, Gchfr, Fabp7, Dgat2, Mpnd, C13h1orf115, Cmbl, Abcc2, Sult1e1, Ugp2, Ostf1, Tfam, Sc5d, Ndufa5, C3, Lcn2, Slc17a5, Mterf4, Dynll2, Wfdc2, Mst1, Gabarap,
Hikeshi, Pacc1, Ehhadh, Tmem256, Fabp1, Acot13, Cope, Eif5, Slc22a1, Rab5if, G6pd, Pdk4, Plpp3, Decr1, Wbp2, Rbm3, Afg3l2, Acadl, Nop53, Serp1, Dus1l, Uap1l1, RGD1563521, Copb2, Msmo1,
Psmb10, Xpo1, Tln2, Emc3, Pah, Acsl1, Egln1, Cyp2c6, Klf6, Anapc11, Btg2, Cstb, Pdpk1, Skic8, Oas1k, Lrpap1, Stbd1, Ccdc28a, Rpl6, Bola1, Pgk1, Smox, Rnf10, Acsl4, Ppif,
Dnase2b, Mgat3, Macrod1, Pmvk, Cyp3a18, Psmd4, Hmga2, Churc1, Stk38, Babam2, Npm1, Hspe1, Spop, Hcfc1r1, Mtch2, Wsb2, Znrf1, Psat1, Psmb7, Sod2, Uqcrh, Adipor2, Gda, Lman1, Rarres2,
Gstt3, Ube2b, Cox17, Fam111a, Cyb5a, Apoc1, Cdc50a, Adh1c, Serping1, C9, Mrpl45, Fgb, Ldhal1, F10, Tmem176a, Vtn, Gclc, Plin3, Cxxc5, Lamp1, Slc35f5, Hspa8, Acaa2, Srd5a1, Anp32a,
Rpsa, Abcb11, Micos10, Aldh3a2, Slc16a3, Ccng1, Dohh, Vegfa, H1f0, Cops9, Mrpl16, Rnh1, Hmox1, Ahcy, Plbd2, Csde1, Etfb, Slc4a4, Psmc1, Bkgd, Commd8, G0s2, Eif4e2, Pabir1, Ero1a,
Hspb8, Pgrmc1, Cyp2e1, Hadh, Acadm, Psme2, Gsta2, Pcbp1, Cisd1, Apoa2, Arf5, Srsf5, Mxd4, Mrpl43, Ssr2, Insig2, Lamp2, Pgap2, Fam32a, Stap2, Khk, Slc40a1, Adora1, Ybx1, Cyp2a2,
Mtdh, Swi5, Selenow, Cyp3a23-3a1, Cox7b, RGD1564906, Gc, Fam162a, Cideb, Creg1, Dnajc3, Cxcl11, Cib1, Gsta3, Tmem205, Pdk1, Slc6a18, Eef2, Man2a1, Nlgn2, Cp, Ndufb10, Hrg, Cidea, Rdh11,
Rbis, Btf3, Tmt1a, Hsd17b6, Farsb, Fbp1, Tmed9, Mpp1, Skap2, Lamtor2, Hacl1, Ube2e2, Rpl39, Cdv3l1, Abcc1, Psma5, Apcs, Zwint, Wbp1l, Atp2b1, Ethe1, Adprs, Park7, Grn, Srxn1,
Ndufb8, Reep6, Rps6, Rpl12, Psmb3, Sar1b, Rps15, Pigr, Agt, Serpina3c, Rnaset2, Eif3a, Map3k12, Cyp1a2, Mgmt, Clcc1, Ddx24, Nsa2, Gspt1, Ccdc86, Trap1, Srrm2, Zfp36l1, Rmi1, Sars1,
F5, Ptgr1, Ppp3ca, Nudt7, Timm13, RGD1561181, Smim14, Ctsl, Tmed7, Cxcl9, Tcp1, Rpp14, Grpel1, Mrpl9, Serpina3n, Mif, Tnpo3, Abi1

Down-regulated or lower (307):
Hmgn1, Akr7a3, Xpo7, Lypla2, Snn, Bex3, Slc35e3, Slc38a4, Slc25a3, Tagln2, Tnip1, Aldh16a1, Sncg, Mdh2, Tmem222, Exd2, S100a16, Pgam1, Anxa1, Cog2, Tgm2, Prr13, Grhpr, Akap17a, Rps10,
Ywhag, Anxa5, Tes, Ypel3, Ttyh3, Septin2, Rraga, Sorbs1, Hif1a, Hnrnpm, Degs1, Crb3, Cdh17, Tgif1, Pnp, Srm, Plpp5, Vdac2, Ankrd13c, Fam98a, Coa5, Rpl10, Col4a1, Pttg1ip, Ran,
Rab11fip5, Snrpel1, Gnai1, Nfe2l2, Cycs, Tmem128, Cd63, Cbfb, Gstp1, Tjp1, Cav1, Nme1, Marcksl1, Slc31a2, Pdlim5, Sec11a, Tmod3, Vsig10, LOC100910973, Adss2, Macroh2a1, Nek9, Esam, Spcs3, Cnn3,
Arhgap21, Cdc42, Acta1, Ldha, Prdx2, Lrrc42, Spp2, Cd14, Fhl2, Tmed10, A2m, Arf4, Il15, Cdipt, Ddx42, Akr1a1, Psmc5, Tns1, Stmn1, Gstm1, Rras2, Rps5, Tmem50a, Tpt1, Ube2r2,
Pkp2, Ptprj, Fat1, Apoa1, Col4a5, Mbd3, Gnb1, Mgat4b, Rnpep, Tspan12, Pdia4, Tmed2, Rexo2, Atp5po, Psme1, Dstn, Kansl2, Arhgef7, Nqo1, Eif4ebp1, Dpp4, Dis3l, Pitpnb, Avpr1a, Ebpl,
Lrrfip1, Wdr1, Cryab, Sumo3, Cltc, Sdhd, Ptpn11, Plat, Wdr36, Hspbp1, Rack1, Rbpms2, Rnps1, Nipsnap1, Tmem43, Kmt5c, RGD1309362, Dsp, Ammecr1l, Ilk, Carhsp1, Cd276, Bag3, LOC120101643, Tnfaip1,
Nap1l4, Echdc2, Pfdn1, Ca3, Rrp7a, Smad5, Tceal9, Sdcbp, Rps11, Mrfap1, Psma6, Rps20, Cnn2, Cyp2c22, Cdh1, Plpbp, Cfl1, Ube2j2, Ndel1, LOC685548, Tmbim6, Tnfrsf12a, Acta2, Rab11b, Tsc22d1,
Pecr, Mtmr11, Prkci, Emc10, Tafazzin, Dpagt1, Mgst1, Nme2, Rps8, Dynll1, Dync1i2, Ephx1, Mmgt2, Pawr, Eif2s2, Pgap6, Kdelr2, Prdx1, Baz1b, Arl2bp, Gypc, Ctbp1, Cdr2, Tmem254, Arfrp1,
Myadm, Rnf128, Armc10, Slc22a18, Fnbp4, Prps1, Clu, Pigu, Rnls, Abhd17c, Myh9, Kcna2, Ddx39a, Fermt2, Fkbp1a, Sms, Ttc1, Ctsc, Hprt1, Itpa, Orm1, Cr1l, Flna, Havcr1, Tspan3,
C1qbp, Stradb, Poglut1, Rbm8a, Alb, Bzw1, Snx3, Trpc4ap, Ap2m1, Rheb, Sft2d2, Dlat, Ephx2, Itih3, Nedd4, Mfge8, Sod1, Rbbp7, Trak2, Fth1, Mrpl53, Rbm10, Psmb2, Tubb4b, Bsg,
Sub1, Ccl2, Plpp2, Hypk, Ppp2r1b, Vps29, Papss2, Macir, Rbpms, Ndufb11, Kat2b, Palm2akap2, Agrn, Tuba1b, Apoe, Gusb, Atp5mc2, C2, Cnn1, Hnrnpa1, Fam3a, Plaat3, Ckap5, Cacul1, Mpc1,
Gpx2, Calm2, Brox, Nudt21, Tm4sf4, Pyroxd2, Prkar1a, Pdlim1, Tpm4, Ccn2, Tmem134, Nr0b2, Uqcrc2, Kank1, S100a10, G3bp2, Tars1, Serpinb9, Rps3a, Aopep, Dusp2, Mrpl17, Bri3, Nradd, Tagln,
UGT1A6, Cxcl16, Cox5a, Cd1d1, Rars2, Rpl29, Maob
